Gene list: AGTR1 knockdown 96h MCF7
Species: Homo sapiens
Database: Enrichr library L1000 Kinase and GPCR Perturbations
Set type: genes differentially expressed after knockdown, knockout, mutation or overexpression of the named gene
Resource: https://clue.io/

Up-regulated or higher (300):
ACAD10, ACBD3, ACTL7A, ADAM22, ADAM7, ADAMTS13, ADARB2, ADGRB2, ADIPOQ, AFAP1, AHI1, AIFM1, AKAP8, AKR1A1, AMACR, ANKRD12, ARF1, ARHGEF6, ARID3A, ARRB1, ASCL3, ASIC2, ASNSD1, ATP4A, ATP4B,
ATXN8OS, AVPR1A, AZGP1, B3GALT4, B4GALNT1, BICDL1, BPY2, C2CD3, CALML4, CATSPERB, CATSPERG, CBX2, CCIN, CDADC1, CDKN2A-AS1, CEP97, CFAP74, CHERP, CHODL, CHRNA6, CHRNB3, CHST5, CIITA, CLDN18, CLXN,
CNOT2, COG2, COLQ, CTSF, CXCR2, CYP11B2, CYRIB, DAGLA, DBT, DCTN6, DCUN1D4, DDX23, DENND4C, DLGAP2, DNAAF8, DOP1A, DRD5, DYNC2LI1, ECH1, EDA, EEA1, EFHC2, ELAC2, EN2, ENOPH1,
ENY2, EPS15L1, ESR2, ESRRA, EXOC7, EZH1, FAM107A, FAM20B, FAM215A, FGF2, FKBPL, FOXJ3, FRMD4A, FRMD8, FRMPD4, GABRA2, GABRR2, GALNT7, GBX1, GLG1, GNAI1, GNL2, GOLGA8G, GPD1, GPR3,
GRM4, H4C7, HACL2, HCG4B, HDAC6, HDC, HECW1, HEMK1, HERC2P3, HOXB1, HOXD9, HP, HS3ST3A1, HS3ST3B1, HSPB1, HTR6, HYAL4, IFT122, IFT56, IFT88, IKZF2, IL18BP, IL1RAPL2, IRF3, ISOC1,
KCND3, KCNE2, KCNK15, KIR2DL3, KIR2DL4, KIR2DS3, KLHDC2, KLHL35, KLK11, KLRG1, L3MBTL1, LCP2, LHCGR, LINC01711, LIPA, LMAN1L, LOC100131825, LOC100505870, LOC157562, LOC647070, LPAR4, LRP8, LYPD3, MAML3, MAP1A,
MAPK10, MAPKAPK5-AS1, MAPT, MAS1, MAST3, MC2R, MC5R, MDFIC, MIF, MIP, MKRN3, MLH3, MOK, MRPL52, MRPS14, MUS81, MUSK, MVD, MYCNOS, MYO3A, NAA11, NALF1, NALF2, NDUFA5, NEUROG2,
NR2C2, NR2F6, NSA2, NSD3, NUCB2, OCLM, ODR4, OTUD4, PAFAH2, PALS2, PARD6B, PAX2, PAX7, PAX9, PCDH17, PDCD1, PDCD6, PDE1B, PDE4C, PDE5A, PDHB, PDHX, PDK2, PFKFB4, PIWIL2,
PLAC1, PLXNB3, POP4, PPID, PPP4R4, PRDM12, PREB, PROP1, PRPSAP1, PRR34, PRRG3, PRSS50, PRY, PSMD4, PTPRG, RAB9A, RAE1, RASSF9, RBP4, RC3H2, RDH14, RFX1, RFX3, RGSL1, RNF126,
RNF139, RNF167, ROGDI, ROR2, RPL10, RPL10L, RPL7, RPS14P3, RRAD, RRAGB, S100A3, S100G, S1PR2, SAG, SCAND2P, SCARB1, SEC22B, SEC61G, SLA, SLC2A4, SLC7A11, SMC5, SMIM7, SMUG1, SND1,
SNRNP70, SNX19, SOCS6, SORBS1, SRGAP3, SRRT, SSR1, SSTR3, STX1A, SYNJ2BP, SYT12, SZT2, TBCA, TDRD3, TGIF2, TIPARP, TLE6, TM9SF4, TMEM94, TMUB2, TPM2, TRAF3IP2, TRIM29, TRIM48, TRPC4AP,
TSC22D3, TULP2, UBN1, UFSP2, UGGT2, VAMP4, VAV3, VPS53, VWA7, WDR25, WDR55, XYLB, ZC3H15, ZC3H3, ZNF112, ZNF148, ZNF174, ZNF239, ZNF287, ZNF460, ZNF552, ZNF692, ZNF696, ZNF770, ZZZ3

Down-regulated or lower (300):
CAD ALPK3 EXOC6B DNAH2 UBXN7 PPM1G MAPRE2 FAM13C WDR4 ATF3 EAF2 ANKRD2 CCNI MOB3B ZBTB32 DTX2 LLGL1 UBE3B DCAF17 ARK2N TTC22 WDR45 BTBD2 FAABTP CROCC
GRK2 CEP55 ARF5 MPL GSN-AS1 PPRC1 PML MATN3 GPRIN2 HIRIP3 MGAT2 LMO1 WDR82 TEAD1 SRF GPC5 ATP6V0A1 SHOX2 SLC4A5 PRMT2IP DTYMK FNDC8 SYNJ2 MAP3K3 BTBD1
TP53 SRM MMP25 JRK CEMP1 SORBS3 GNAS TLK1 SDAD1 SLC6A2 OR7E19P PPP2R5D F12 SLC35F6 TUBG1 CSDE1 MAPK11 PHF10 STMN1 TLK2 RTEL1 MAGEB4 MAP3K8 TM6SF1 CD1A
AREL1 PRKRA WDR70 HBE1 CHRND NDC80 LBR SOWAHC YEATS2 ANGPTL2 GIN1 PIDD1 TIGD6 RRP8 RELB TMEM50A UBA6 LAT2 RBM38 INPP1 NNAT CHD8 C8orf44 AXL GINS4
TAF5L MEN1 SH3TC2 LPAR2 CCAR2 MYOZ1 ZNF235 POGLUT1 PADI4 OR5I1 POLR3F ACTR2 NECTIN1 DDX43 MCPH1 ZNF234 SNTB2 TEX261 WAPL RBMS3 EPN1 NEK1 HDLBP IGLV6-57 F2
TUBB6 ZNHIT2 SMYD5 MOSPD2 P2RY10 HNRNPK UNC45A SLC26A6 ZBTB33 HNRNPH3 TUB SLC37A4 APH1A REL GRK6 IFNA16 N4BP3 PACC1 RFPL3 ACKR2 APPL1 TUBB C2orf68 E2F4 RBMY2FP
GALR1 HNF1A CHST2 WDR1 ERC2-IT1 APBA3 DNMT3A KCNB2 KEAP1 ICAM1 FAM224A TTC38 LIMK1 CASR VAV2 GDF3 PCDHA5 POLDIP3 PDC MBD3 ACSL6 MTHFR KDM1A GABRA6 GDAP1L1
C1QL1 KIR3DX1 SF3B3 TAP1 TSPAN4 TCOF1 CLDN11 SLC18A1 HIF1AN MCMBP PRKCA PRPF40A AFF4 RAD54L2 LHX2 CSF1 KSR1 MINPP1 COL18A1 DPF1 PATZ1 VSX1 MYOZ3 TMOD3 AP5Z1
COX11 MEX3D C11orf24 MAST2 STK11 SMPX NSUN7 FABP2 LOXL2 HOXC13 TFR2 POLR2D ZNF268 ICMT TBC1D1 DPY19L1 RNF34 ENTPD2 THNSL1 TAF1A KAT8 SAMD4A ATP6V0B LIMD1 PODXL2
AKT1 MGA ST8SIA2 RANGAP1 TOR1A MAP6D1 TEDAR TCAP PPARA BORCS6 PRKCH TBC1D13 SLC9A3 MGAT4C KCNV2 TBR1 ZBTB7B APOBEC3C ALOX12B NUP153 CDK13 ARFRP1 KIDINS220 NFX1 SOX2
TNS4 TSPY1 H4C6 MCM2 FGF23 SEC23B H2BC12 MIS12 WRAP53 ABCA7 GPS2 TTC4 SCLY PCDHB17P CDK2 PRAMEF12 IMPDH2 POU2F2 KIF1C CAMTA1 MCF2L-AS1 OPRM1 FOSL1 VENTXP1 SLC13A4
NCOR1 NFKBIE GRIP1 AP3B2 TNKS2 ANKRD28 ZFYVE21 TBX5 OGG1 PITX3 TRDMT1 ZFTA KAT6A LBH TUBB2B CLN6 ZNF556 LPA FN3K SPTB GTF3C5 JAK3 RXRB RHOBTB2 LBX1
